Organism: Mus musculus
Source: Enrichr library Gene Perturbations from GEO
Set type: genes differentially expressed after knockdown, knockout, mutation or overexpression of the named gene
Resource: http://www.ncbi.nlm.nih.gov/geo/

Up-regulated or higher (285):
Abca1, Actb, Actg1, Actr3, Ahnak, Aldh1a1, Anapc11, Angptl2, Anp32b, Anxa3, Anxa5, Apod, Arglu1, Arhgdia, Atp5c1-ps, B2m, BC094435, Brox, Btf3, Btg1, C1qa, C1qb, C1qc, C4a, Capns1,
Capzb, Ccl2, Ccn2, Cd63, Cd74, Cd81, Cd9, Cd99, Cdc42, Cebpd, Clic4, Clk1, Cnn3, Cog6, Cp, Csf1, Csf1r, Ctdsp2, Ctnnb1, Ctsd, Ctsl, Ctss, Ctsz, Cx3cr1, Cxcl1,
Cyb5a, Cyb5r3, Dazap2, Dbi, Ddx5, Dhrs1, Dkk3, Dnaaf10, Dpf2, Dusp1, Dusp6, Eef1a1, Eef2, Eif1b, Eno1b, Ephx1, Esd, Fabp7, Foxg1, Foxj1, Fth1, Ftl1-ps2, Fto, Fxyd1, Gaa,
Gclc, Gdpd3, Gfap, Gm10845, Gm11353, GM20341, Gm6570, Gm7367, Gna13, Gnai2, Gng5, Gpx3, Grina, Gstm1, Gstm3, Gstp1, Gtf2f2, Gsr, H1f2, H2-Aa, H2-D1, H2-K1, H2-K2, H2-Q7, H2-T13,
H2az2, H2bc4, H3f3b, Hey1, Hint1, Hk1, Hmox1, Hopx, Hspb8, Ifitm3, Igf1r, Igfbp3, Igsf8, Ilf3, Irs2, Itgb1, Itgb5, Itih3, Bri3, Itpkb, Jund, Kcnk1, Kcnk2, Kif5b, Klf6,
Kmt2e, Krt36, Laptm4a, Laptm5, Lats2, Lgals1, Lgmn, LOC100504882, LOC674800, Lrp1, Lrrc58, Ly86, Lyz2, Mcl1, Morf4l1, Mrpl30, Msn, Mt1, Mt2, Mt3, Mthfs, Nav2, Nes, Nfe2l2, Nnat,
Nr2f1, Nr4a1, Nucleolin, Id3, Osmr, Pcbp2, Pcid2, Pea15a, Pla2g7, Plat, Plp2, Ccn3, Plxnb2, Plxnd1, Prdx1, Prdx6, Prdx6b, Prkar1b, Prkcd, Psd, Psma3, Ptgr1, Ptma, Pxmp2, Qki,
Qrich1, Rac1, Rack1, Rarres2, Rasa3, Rasgrp1, Rbm3, Rhog, Rin2, Rnaset2a, Rpl10, Rpl10a, Rpl13, Rpl18, Rpl19, Rpl21, Rpl22l1, Rpl23a, Rpl27a, Rpl27a-ps4, Rpl3, Rpl34, Rpl36, Rpl37, Rpl5,
Rpl6, Rpl7, Rpl7a, Rpl8, Rplp0, Rplp1, Rps10, Rps11, Rps15a, Rps16-ps2, Rps17, Rps18-ps6, Rps2, Rps23, Rps24, Rps26, Rps27a, Rps27rt, Rps28, Rps3, Rps3a1, Rps4x, Rps5, Rps6, Rps7,
Rpsa-ps10, Rsph1, Rsrp1, Rtn1, S100a11, S100a8, S1pr3, Sat1, Scd2, Selplg, Serinc3, Serpina3n, Serpinf1, Serping1, Sgip1, Sgk1, Sh3bgrl, Shroom3, Ski, Skp1, Slc25a25, Slc3a2, Snhg11, Snrpe, Sox11,
Sox2, Sparc, Spg21, Sqstm1, Srsf11, Ssrp1, Stk40, Surf4, Susd6, Syt1, Tagln2, Tcf4, Tle5, Tmem176a, Tmem176b, Tmem43, Tmod3, Tmsb4x, Tomm7, Tpt1, Tsc22d4, Txnip, Txnrd1, Tyrobp, Ubc,
Ube2r2, Ugt1a10, Wdr1, Wsb1, Xist, Ybx1, Zc3h3, Zfp36l2, Zmynd11, Zzz3

Down-regulated or lower (315):
4833439L19Rik, Abcg1, Aco2, Acot7, Adarb1, Adcy2, Adgrb1, Adgrl1, Agt, Ahcyl1, Akirin2, Alas2, Aldoa, Aldoc, Alk, Ap1s1, Ap4s1, Apcdd1, App, Aqp4, Arf5, Arxes2, Asb6, Atad2b, Atg12,
Atp1a1, Atp1b3, Atp5f1a, Atp5f1c, Atp5f1e, Atp5mj, Atp5mk, Atp5po, Atp6v0b, Atp6v0c, Atp6v0d1, Atp6v0e2, Atp6v1a, Atp6v1b2, Atp6v1e1, Atp9a, Atxn10, B4galt1, Basp1, Bsg, Ca2, Cadps, Calb2, Calm1, Calm3,
Cbx6, Cd24a, Cd47, Cdc37, Cdc42se2, Cdk9, Chchd10, Chgb, Ckb, Clptm1, Cntn1, Copa, Cox6a1, Cox7a2, Cox7c, Cpe, Cs, Csde1, Cstpp1, Cx3cl1, Cyc1, D430019H16Rik, Dcx, Dennd5a, Dio2,
Dlg4, Dnaja1, Dnm1, Dpcd, Dvl1, Dync1i1, Dynll1, Dynll2, Dynlt1a, Eef1a2, Eif2s3x, Eif3c, Eif4a2, Elob, Eno2, Epn1, Eps15, Erdr1x, Erh, Fam98a, Fdft1, Fh1, Fkbp1a, Fkbp1b, Fkbp2,
Fmc1, Fmo1, Fyn, Fyttd1, Gabbr1, Gabrg2, Gad1, Gap43, Gapdh, Gdf1, Gdi1, Ghitm, Gja1, Glrb, Gm10221, Gm15772, GM19558, Gm3724, Gnai1, Gng3, Gpd2, Gps1, Gria1, Gtf2i, H3f3a,
Hacd3, Hba-a1, Hbb-b1, Hbb-b2, Hip1r, Hivep2, Hmgb3, Hmgcs1, Hmgn1, Hsp90aa1, Hsph1, Htra1, Idi1, Inha, Inpp5j, Islr, Isoc1, Itm2c, Kcnd2, Kcnma1, Kctd12, Klc1, Lrba, Lta4h, Maged1,
Mapk6, Mapt, Marchf6, Mdh2, Mfge8, Mobp, Morf4l2, Pfn2, Psap, Mtch2, Myl12b, Mypop, Naa60, Ncdn, Ndrg4, Ndufa13, Ndufa5, Ndufa9, Ndufab1, Ndufb2, Ndufb3, Ndufb5, Ndufb8, Ndufs1, Ndufs5,
Ndufv1, Nelfa, Nkiras1, Npy, Nrsn1, Nsf, Ntsr2, Oaz1-ps, Ociad1, Oga, Oxct1, Pabpn1, Pcp4, Pcp4l1, Pdhb, Pgam1, Pgk1, Pja1, Pkm, Pld3, Plekhb2, Plp1, Polr2g, Polr2l, Ppa1,
Ppia, Ppp2r1a, Ppp2r2b, Ppp3r1, Prdx5, Prepl, Mbp, Prkacb, Prnp, Psat1, Psma2, Psmb3, Psmd1, Psmd4, Psmd6, Ptgds, Ptms, Ptpro, Qdpr, R3hdm1, Rab3b, Rad21, Ramp1, Rap1gds1, Rars1,
Rbm42, Reln, Rhob, Rnasek, Rnf10, Rnf14, Rnps1, Rpl41, Rtn3, Sbds, Scamp1, Scd1, Scn1b, Sdhb, Sec61a2, Selenot, Serpini1, Sez6, Sf3b6, Sh3bp1, Skic8, Slc22a17, Slc25a4, Slc32a1, Slc4a3,
Slc6a1, Slc6a9, Smap2, Smdt1, Smim48, Smpd1, Snap25, Snrp1c-ps2, Snrpb, Snx3, Sparcl1, Sprr1b, Sqle, Stmn1, Stmn3, Stxbp1, Sumo1, Tff1, Th, Thy1, Tia1, Timm13, Timm23, Timm8b, Tmem119,
Tmsb10, Tmx2, Tomm40, Tpi1, Trh, Trp53inp2, Tsc22d1, Tspan7, Tspan9, Tspyl4, Tuba1a, Tuba1b, Tuba4a, Tubb2a, Tubb3, Tubb3-ps1, Tubb4a, Tubb5, Twist2, U2af2, Uba2, Ubb, Uqcr10, Uqcr11, Uqcrb,
Uqcrc1, Uqcrq, Vbp1, Vps25, Vps28, Vps29, Vtn, Washc2, Wdr6, Wls, Xpnpep1, Xpr1, Ywhag, Ywhah, Zfp322a

Set: Gfap OE mouse GSE977 sample 281
Study: GSE977
